# CPC001 PC3 6H-gsk-3b inhibitor viii-10.0

Organism: Homo sapiens
Source: Enrichr library LINCS L1000 Chem Pert
Set type: genes differentially expressed after treatment with a drug or compound
Resource: https://clue.io/

Up-regulated or higher (67):
ACOX1, AHCYL2, AKAP13, ALDH7A1, ARHGAP29, ATP2A3, ATP6V0A2, ATP6V1C1, C14orf93, CCL18, CLCN7, CNOT3, COQ8A, CXCR5, CYP1A2, DNMT1, ELAVL4, FAM50B, GGCX, HMBS, HMOX1, HTR5A, IGHM, IL27RA, IMPDH1,
IREB2, ITCH, ITGA4, ITGB5, IVD, KCND3, KIF22, KLHL35, KNG1, KRT31, LGALS8, LHCGR, MACO1, MTMR1, NALF2, NPEPL1, NPHP4, NRF1, OR7A5, PGGT1B, PI3, PLEKHH3, POU3F2, PPP1R14B, PPP2R5D,
PRPF18, PTMA, PTPRC, REEP4, RPA1, RREB1, SEC63, SFRP1, TAPBPL, TLE6, TM9SF1, TXNRD1, UCP3, WNT7A, WSB2, ZKSCAN5, ZWINT

Down-regulated or lower (35):
- ADCY2 (adenylate cyclase 2)
- ARL6IP1 (ARL6 interacting reticulophagy regulator 1)
- ATF7IP (activating transcription factor 7 interacting protein)
- ATP6V0E2 (ATPase H+ transporting V0 subunit e2)
- B4GALT7 (beta-1,4-galactosyltransferase 7)
- BAIAP2 (BAR/IMD domain containing adaptor protein 2)
- BCR (BCR activator of RhoGEF and GTPase)
- CASP10 (caspase 10)
- CASP6 (caspase 6)
- CBL (Cbl proto-oncogene)
- CDC45 (cell division cycle 45)
- CEP83 (centrosomal protein 83)
- CIB2 (calcium and integrin binding family member 2)
- CLCNKB (chloride voltage-gated channel Kb)
- CLDN7 (claudin 7)
- CRB1 (crumbs cell polarity complex component 1)
- CREBBP (CREB binding lysine acetyltransferase)
- CYP1A1 (cytochrome P450 family 1 subfamily A member 1)
- DOCK6 (dedicator of cytokinesis 6)
- DPYD (dihydropyrimidine dehydrogenase)
- H2AC16 (H2A clustered histone 16)
- KLHL21 (kelch like family member 21)
- KXD1 (KxDL motif containing 1)
- MAPKAPK5-AS1 (MAPKAPK5 antisense RNA 1)
- MELK (maternal embryonic leucine zipper kinase)
- OLFML2B (olfactomedin like 2B)
- PRKAR1A (protein kinase cAMP-dependent type I regulatory subunit alpha)
- PRKAR1B (protein kinase cAMP-dependent type I regulatory subunit beta)
- PSMB10 (proteasome 20S subunit beta 10)
- RFC2 (replication factor C subunit 2)
- SEC22B (SEC22 homolog B, vesicle trafficking protein)
- TJP1 (tight junction protein 1)
- TLR4 (toll like receptor 4)
- UBR5 (ubiquitin protein ligase E3 component n-recognin 5)
- ZNF232 (zinc finger protein 232)
